Organism: Homo sapiens
Source: Harmonizome dataset CM4AI KOLF21J CRISPRi Gene Perturbation Atlas
Set type: gene perturbation
Association: gene-gene perturbation associations by differential expression of gene A following perturbation of gene B
Measurement: gene expression by RNA-seq

Increased expression (225):
MAG, HLX, FOLR1, PLEKHG7, FGD2, CELA3A, TMEM151A, CASP4, OR10A3, TMPRSS11F, TMEM212, XPNPEP2, C1orf87, PTPRH, PRB4, PCDHA3, HDC, TMEM229A, PRLHR, TPBGL, OSR2, SH2D6, FRMD1, C1orf141, UBA7,
LRRC63, TREML1, TSHZ1, HLA-DPA1, PODNL1, CHRNB3, OR13C3, SLC2A2, CXCL2, CDKN2B, SIGLEC7, OLFM4, SSTR5, CIITA, GYPB, MYOM2, C16orf82, HES2, DRC5, CALHM5, MINAR2, HAO2, DDC, CLDN16, PNLIPRP1,
TRPC7, FMOD, CBY2, ODAPH, H2BW2, TEKTL1, PNMA6F, ADAMTSL4-AS2, TNS1-AS1, NOTCH2NLB, TMDD1, LOC124902436, C20orf204, TBC1D3L, SLC2A7, IQCF1, EXOC3L1, INSRR, SH3TC1, MIA, AWAT1, ZIC5, LRIT3, OR2AT4, CCR9,
TACR2, PGLYRP1, PAPOLB, XKRX, ABCA9, TRPA1, MSGN1, ZAR1L, PLEK2, SAMD11, SLC22A25, CCDC83, OR13A1, NACA2, EBF3, FNDC1, DNAJB13, SV2C, RSPH10B2, PIH1D2, THTPA, KLF2, KRT3, PRF1, GP1BA,
IL12A, FCN3, HSPA1L, SPATA32, OR3A3, CPZ, P2RX7, SMIM22, BMX, AKNAD1, FAM209B, DRD3, GPR61, IGLL1, GPR142, KCNA2, CASQ1, MGP, SYT5, GOLGA8M, PHACTR3, NT5DC4, RBM20, MXRA8, XK,
SERPINA5, ISL2, P2RX3, PRPH, CHIT1, PTPN20, ITGA10, IL9R, CFB, MAPK8IP2, PF4V1, ST18, GPRC5D, TSPYL6, DEFB134, MYOZ2, DUOXA1, TRPM2, GRAPL, IZUMO3, SMCO3, IL10RA, GCM2, ASMT, BIK,
TGM2, GSTM2, LPIN3, IFI6, SEC14L4, HEATR5B, CD63, DDX39B, PDE10A, DEF6, TSLIG1, ZNF300, LMNTD2, SLC13A5, TOPBP1, NAGA, CNPY3, BLOC1S6, TM6SF1, LOX, MUC20, NUTM2G, DCLK3, AIFM3, ZNF804A,
MBP, DENND4C, KCNIP1, FAM221B, UNC5D, H2AC8, GPR141, EBF1, TCEAL5, C9orf78, DAPL1, RBL1, DDX54, DENND2D, BRCA2, DCLRE1A, ARHGEF9, COP1, ESD, MADCAM1, PITHD1, C19orf25, FLNC, GUCA1B, YEATS2,
FMNL3, NDUFV2, TRA2A, TMEM9B, LSM1, DNAAF3, PGP, MRPL35, SPAG17, HPS5, CELSR1, CFAP58, ITPRIP, CD58, PRX, AKAP7, FASTKD2, ZSCAN25, HAT1, ATL1, TMEM120B, EPC2, LAMTOR2, HMGN3, IRAK2

Decreased expression (104):
- NOX3 (NADPH oxidase 3)
- DNAAF19 (dynein axonemal assembly factor 19)
- MPZL2 (myelin protein zero like 2)
- TRIM58 (tripartite motif containing 58)
- FAM13C (family with sequence similarity 13 member C)
- EFEMP2 (EGF-like fibulin extracellular matrix protein 2)
- ATG4A (autophagy related 4A cysteine peptidase)
- CD38 (CD38 molecule)
- H2AC13 (H2A clustered histone 13)
- LSMEM2 (leucine rich single-pass membrane protein 2)
- TAMALIN (trafficking regulator and scaffold protein tamalin)
- EIF4EBP3 (eukaryotic translation initiation factor 4E binding protein 3)
- E2F2 (E2F transcription factor 2)
- ABCG4 (ATP binding cassette subfamily G member 4)
- TTBK1 (tau tubulin kinase 1)
- TRPV6 (transient receptor potential cation channel subfamily V member 6)
- GPR20 (G protein-coupled receptor 20)
- ERVFRD-1 (endogenous retrovirus group FRD member 1, envelope)
- ZBTB16 (zinc finger and BTB domain containing 16)
- CD81 (CD81 molecule)
- SHBG (sex hormone binding globulin)
- STAP1 (signal transducing adaptor family member 1)
- ANGPTL7 (angiopoietin like 7)
- SHISA3 (shisa family member 3)
- SNPH (syntaphilin)
- GNGT2 (G protein subunit gamma transducin 2)
- CIMAP1B (ciliary microtubule associated protein 1B)
- CDK20 (cyclin dependent kinase 20)
- ALKAL1 (ALK and LTK ligand 1)
- IFIT1B (interferon induced protein with tetratricopeptide repeats 1B)
- SPINT4 (serine peptidase inhibitor, Kunitz type 4)
- CD48 (CD48 molecule)
- GTF2A1L (general transcription factor IIA subunit 1 like)
- IL11 (interleukin 11)
- AGRN (agrin)
- DDX24 (DEAD-box helicase 24)
- SLC25A17 (solute carrier family 25 member 17)
- GNB3 (G protein subunit beta 3)
- FIG4 (FIG4 phosphoinositide 5-phosphatase)
- C3 (complement C3)
- KCNE5 (potassium voltage-gated channel subfamily E regulatory subunit 5)
- OR52A1 (olfactory receptor family 52 subfamily A member 1)
- CUBN (cubilin)
- GDPD5 (glycerophosphodiester phosphodiesterase domain containing 5)
- CLDND2 (claudin domain containing 2)
- CCNH (cyclin H)
- PEG10 (paternally expressed 10)
- NSMCE4A (NSE4A component of SMC5/6 complex)
- FBXO22 (F-box protein 22)
- ANKRD23 (ankyrin repeat domain 23)
- COL1A2 (collagen type I alpha 2 chain)
- ANO7 (anoctamin 7)
- GAS2L1 (growth arrest specific 2 like 1)
- SERPINF2 (serpin family F member 2)
- LENG9 (leukocyte receptor cluster member 9)
- CNN2 (calponin 2)
- TXNL1 (thioredoxin like 1)
- PHF12 (PHD finger protein 12)
- GNG10 (G protein subunit gamma 10)
- TMEM108 (transmembrane protein 108)
- ACKR4 (atypical chemokine receptor 4)
- MTURN (maturin, neural progenitor differentiation regulator homolog)
- ZNF433 (zinc finger protein 433)
- NANOGP8 (Nanog homeobox retrogene P8)
- FEN1 (flap structure-specific endonuclease 1)
- ART5 (ADP-ribosyltransferase 5)
- SETX (senataxin)
- UBE2V2 (ubiquitin conjugating enzyme E2 V2)
- GRK7 (G protein-coupled receptor kinase 7)
- TSR1 (TSR1 ribosome maturation factor)
- DERL2 (derlin 2)
- IL20RB (interleukin 20 receptor subunit beta)
- ALG8 (ALG8 alpha-1,3-glucosyltransferase)
- SPDYE16 (speedy/RINGO cell cycle regulator family member E16)
- TICAM1 (TIR domain containing adaptor molecule 1)
- INCENP (inner centromere protein)
- HCFC1R1 (host cell factor C1 regulator 1)
- SEC16A (SEC16 homolog A, endoplasmic reticulum export factor)
- NIPSNAP3B (nipsnap homolog 3B)
- FTO (FTO alpha-ketoglutarate dependent dioxygenase)
- LRRC58 (leucine rich repeat containing 58)
- SPG21 (SPG21 abhydrolase domain containing, maspardin)
- C1orf202 (chromosome 1 open reading frame 202)
- ADGRB2 (adhesion G protein-coupled receptor B2)
- SYT13 (synaptotagmin 13)
- ZNF611 (zinc finger protein 611)
- PTPRT (protein tyrosine phosphatase receptor type T)
- MTMR6 (myotubularin related protein 6)
- SLC45A1 (solute carrier family 45 member 1)
- CCDC68 (coiled-coil domain containing 68)
- LEF1 (lymphoid enhancer binding factor 1)
- PLPPR1 (phospholipid phosphatase related 1)
- RBP5 (retinol binding protein 5)
- MAN1C1 (mannosidase alpha class 1C member 1)
- CRACR2A (calcium release activated channel regulator 2A)
- GSTCD (glutathione S-transferase C-terminal domain containing)
- ALDH3A2 (aldehyde dehydrogenase 3 family member A2)
- SVOPL (SVOP like)
- ZNF225 (zinc finger protein 225)
- INPP5F (inositol polyphosphate-5-phosphatase F)
- ALDH16A1 (aldehyde dehydrogenase 16 family member A1)
- HNRNPU (heterogeneous nuclear ribonucleoprotein U)
- ARHGEF40 (Rho guanine nucleotide exchange factor 40)
- RFX3 (regulatory factor X3)

Gene set: CBLN1
cerebellin 1 precursor. This gene encodes a cerebellum-specific precursor protein, precerebellin, with similarity to the globular (non-collagen-like) domain of complement component C1qB. Precerebellin is processed to give rise to several derivatives, including the hexadecapeptide, cerebellin, which is highly enriched in postsynaptic structures of Purkinje cells. Cerebellin has also been found in human and rat adrenals, where it has been shown to enhance the secretory activity of this gland. [provided by RefSeq, Aug 2008] (NCBI Entrez Gene Database, 869)
